CRCGN013_HEPG2_24H:J08
Homo sapiens, Harmonizome dataset Carcinogenome Chemical Perturbation Carcinogenicity Signatures

n,n-dimethyl-n'-[3-(trifluoromethyl)phenyl]urea 10.05 um perturbation at 24 h in HEPG2 (Carcinogenome)

Set type: small molecule perturbation
Association: gene-small molecule perturbation associations by differential expression of gene following small molecule perturbation
Measurement: gene expression by L1000 assay

Increased expression (47):
- PPP1R13B (protein phosphatase 1 regulatory subunit 13B)
- MYLK (myosin light chain kinase)
- ABCC5 (ATP binding cassette subfamily C member 5)
- LCN2 (lipocalin 2)
- STK10 (serine/threonine kinase 10)
- ST3GAL5 (ST3 beta-galactoside alpha-2,3-sialyltransferase 5)
- ADGRE5 (adhesion G protein-coupled receptor E5)
- RXYLT1 (ribitol xylosyltransferase 1)
- CEP57 (centrosomal protein 57)
- FZD7 (frizzled class receptor 7)
- PFKL (phosphofructokinase, liver type)
- BAMBI (BMP and activin membrane bound inhibitor)
- TESK1 (testis associated actin remodelling kinase 1)
- NOSIP (nitric oxide synthase interacting protein)
- JADE2 (jade family PHD finger 2)
- TMEM109 (transmembrane protein 109)
- PLSCR3 (phospholipid scramblase 3)
- CYCS (cytochrome c, somatic)
- ETS1 (ETS proto-oncogene 1, transcription factor)
- KIF18A (kinesin family member 18A)
- HIKESHI (heat shock protein nuclear import factor hikeshi)
- MOGAT1 (monoacylglycerol O-acyltransferase 1)
- SKA1 (spindle and kinetochore associated complex subunit 1)
- SPC25 (SPC25 component of NDC80 kinetochore complex)
- PAF1 (PAF1 component of Paf1/RNA polymerase II complex)
- LRP10 (LDL receptor related protein 10)
- LOC102724560 (cystathionine beta-synthase like)
- HLA-DRA (major histocompatibility complex, class II, DR alpha)
- EHHADH (enoyl-CoA hydratase and 3-hydroxyacyl CoA dehydrogenase)
- UST (uronyl 2-sulfotransferase)
- CNPY3 (canopy FGF signaling regulator 3)
- ZNF200 (zinc finger protein 200)
- YEATS2 (YEATS domain containing 2)
- TBP (TATA-box binding protein)
- SATB1 (SATB homeobox 1)
- MATN2 (matrilin 2)
- YEATS4 (YEATS domain containing 4)
- ANAPC10 (anaphase promoting complex subunit 10)
- IL1B (interleukin 1 beta)
- CENPQ (centromere protein Q)
- EHD4 (EH domain containing 4)
- NEIL3 (nei like DNA glycosylase 3)
- SNAI2 (snail family transcriptional repressor 2)
- NUDT2 (nudix hydrolase 2)
- CRIPT (CXXC repeat containing interactor of PDZ3 domain)
- TAF1A (TATA-box binding protein associated factor, RNA polymerase I subunit A)
- ZNF227 (zinc finger protein 227)

Decreased expression (58):
CCNB2, GNAS, PCNA, CDC20, CHMP4B, ZNF586, IARS2, TRAPPC3, YME1L1, LDHD, TLCD3A, MAPK13, VDAC1, DNAJA3, MAP7, OXA1L, SLC35F2, HEATR1, TXNDC9, CCP110, YTHDF1, UBE3C, GDF15, SQSTM1, CAB39,
FIS1, TXNRD1, DUSP13A, TJP2, KLK2, PYGL, RPL34, DHRS7, CAV3, SGCA, S100A6, FAM222B, SUPV3L1, ETFB, CD177, BLTP2, ACTN3, DNALI1, NALF1, ADARB2, LTF, CWH43, STEAP4, LDB3, ST14,
TGM4, SYN1, MYL3, TUBA1C, SLC24A4, SCN10A, IFNA13, APOBEC2
